Talazoparib
Homo sapiens, Enrichr library LINCS L1000 Chem Pert Consensus Sigs

Set type: genes differentially expressed after treatment with a drug or compound
Resource: https://maayanlab.cloud/sigcom-lincs/#/Download

Up-regulated or higher (244):
AADAC, ACP6, ACTG2, ADAMTS1, AEN, AGR2, AHNAK2, AKR1B10, AKR1C1, AKR1C3, ALDH1A3, ALDOB, AMDHD2, AMZ2, ANO10, ANPEP, ANXA4, AP1G2, APLP2, APOBEC3C, APOBEC3G, AQP1, ARHGEF3, ARMCX2, ASCC3,
ATF3, BEX4, BLCAP, BTG2, CADPS2, CALML3, CASP10, CCDC90B, CCND2, CCNG1, CD40, CD44, CD52, CDC25B, CDKN1A, CEACAM1, CEACAM6, CES2, CHAC1, CLCA2, CNN1, COL14A1, COL15A1, COL21A1, COL4A5,
COL4A6, CPA3, CPB1, CPE, CROT, CSTA, CSTB, CX3CL1, CXCL1, CXCL2, CXCL8, CYP3A5, CYTL1, DAXX, DDB2, DDIT4, DDX60, DEFA5, DES, DGKA, DHRS1, DKK1, DLD, DLK1, DNAJC12,
DUOX2, ECM1, EEF1A2, ELK3, EPHA2, FABP4, FAS, FBXL12, FCGBP, FCGRT, FDXR, FEZ1, FGF13, FGFR3, FHL1, FHL2, FOSL2, FXYD3, GADD45A, GATA2, GATM, GBP2, GCNT3, GDF15, GEM,
GJA1, GMDS, GOLGA8A, GPER1, GPR87, GPX2, GRB7, GSN, GSTA4, GSTM3, GSTP1, HAT1, HERC6, HES1, HMGCS2, HPGD, HSD17B2, ID1, IFI27, IFI44, IFI44L, IFIH1, IFIT1, IGBP1, IL1RN,
INPP1, ISG15, ITGA3, ITGA6, ITGB4, ITM2A, JCHAIN, KRT13, KRT14, KRT17, KRT5, KYNU, LGALS3BP, LGALS4, LRBA, LRP10, LY6D, LY96, LYPD1, MATN2, MDH1, MDK, MEIS1, MICALL1, MLLT11,
MSRB2, MUC5AC, MX1, MX2, NIPSNAP1, NME4, NMI, NPY1R, OAS1, OAS2, OAS3, OXA1L, PADI3, PCCB, PDE4DIP, PDGFA, PDLIM4, PDZK1IP1, PDZRN3, PER3, PGF, PHLDA3, PIP5K1B, PLAT, PLTP,
PLXNB2, POLD4, PPP1R3C, PRSS3, QPCT, RAMP1, RASA4, REG1A, RELN, RFC2, RHOC, RHOD, RPS27L, RRM2, S100A2, SDC1, SEL1L3, SEMA3C, SERPINB3, SERPINB4, SERPINB5, SERPINB6, SESN1, SFRP1, SLC39A4,
SLC6A14, SMTN, SOX9, SPATA20, SPINK1, SPP1, SPRR1B, SPRR3, SRC, SRPX, SSR4, STAP2, STC1, SULT1C2, SVIL, SYNM, TBX3, TCEAL1, TCN1, TESC, TFF1, TFPI2, TGFA, THYN1, TM4SF1,
TM4SF4, TNFRSF10B, TP53I3, TP63, TPBG, TRIM22, TRIM29, TRIP6, TSPAN8, TST, TUBB2A, TYMS, VNN1, VPS45, XPC, YPEL5, ZFP36L1, ZMAT3, ZSWIM8

Down-regulated or lower (246):
HSD17B6, LMNB1, STIMATE, ADCY9, CRABP1, AHSA1, PAPSS2, ANP32B, SLIT2, TGOLN2, AURKA, DNAJA1, RPS4Y1, PHACTR2, SYT17, CGA, HSPA6, EXT1, RAD21, LEFTY1, GTSE1, COL4A3, HMGB3, EIF4G1, SSRP1,
CHI3L1, SYBU, TBL1X, P3H2, SLC31A2, ARHGAP29, FPR1, ARHGDIB, GTPBP8, MT1M, DLC1, ERG, LSG1, GAB2, MYBL1, NOX1, LRRC15, RAD23B, TMEM158, RAD23A, KLHDC8A, HSPE1, DLGAP5, MARCO, HSP90AB1,
PAK1IP1, DNTT, LPCAT1, DNAJC3, LYN, NRIP3, COMP, DNAJA3, NEFH, CHORDC1, TRAM1, RARRES2, AQP4, CD55, TMEM100, AEBP1, GLRX5, SFTPB, SEH1L, LAMP5, MAGEA6, SFTPD, SEPHS1, ECHDC3, OTULINL,
HSPA1A, MCTP2, SLC26A2, PLK1, ST6GALNAC5, PSRC1, NR2F1, SULF1, CMTM6, FCN3, DEPDC1, LUM, SLC38A1, CNTNAP2, FNDC3B, RGS16, CCNB1, PEG10, PMP22, ARL6IP1, LRP8, IL7R, LIMCH1, URB2, HNRNPA2B1,
COL10A1, MFHAS1, AKR7A2, ENC1, SFPQ, METRN, ASS1, ASPN, DNAJB6, HTRA1, AMD1, KIF20A, CYB5R2, ALOX5AP, GAL, TERF1, APMAP, AGAP1, HNRNPD, KRT18, ELOVL5, TAGLN, HSPA5, LPL, HNRNPAB,
PTX3, LMNB2, MMP9, PTPRD, RFTN1, CDC20, ITGBL1, POSTN, U2AF1, ACSL1, COL9A3, LYRM4, WASHC4, ATG3, ENO1, NEK2, MFGE8, YWHAE, CLIC5, PLS3, HSPD1, MSLN, SERPINH1, OLR1, PTMS,
MT1E, PTP4A2, FSTL1, NPR3, ADGRF5, NVL, S100A12, DPP4, MNDA, GAS1, TXNRD1, TARP, BGN, TMSB15A, HBD, HMGB1, SFRP4, UBE2S, EXPH5, ABCA3, COBL, SPIN1, DDX3Y, KIF14, CDKN1B,
CREBL2, IGFBP2, CCNB2, CPM, FERMT2, TRA2B, BUB1, MIS18BP1, FASN, PRPF4, USP13, KIF5B, SLC39A8, KLK6, CX3CR1, NDRG1, CCT6A, BCAM, GADD45B, THBS2, CENPF, KCNS3, SF3A2, SELL, JADE3,
CDCA3, CAVIN3, LOX, ELANE, RHOBTB3, SFTPA2, NOTCH2, LAIR1, ASCL1, PPT1, WSB1, PUF60, USP7, NNMT, NXF3, TNS3, MAGEA3, CHST2, TASP1, GOLIM4, KIF1A, NOP56, PLAAT3, SFTPC, HSP90AA1,
WWC2, GRK3, KLF6, DDX39A, NINJ2, NETO2, EFEMP1, HNRNPM, TUBGCP3, RAB11FIP2, SRSF1, RNH1, CACNA2D2, PTGDR, IKZF1, GMFG, BOP1, SLC25A32, SLC35A5, LDHA, INSIG1
